# Mediated Variant H2A Regulate GSE135438 1

Organism: Mus musculus
Source: Enrichr library RNAseq Automatic GEO Signatures Mouse
Set type: genes differentially expressed between conditions of a GEO RNA-seq study

Up-regulated or higher (250):
Aatk, Acap3, Actl6b, Adgrb1, Adgrb2, Agap2, Akr1c19, Ank1, Ankrd13b, Arhgap33, Arhgef1, Armc6, Asic2, Atp13a2, Atp6v0a1, B4galnt1, B4galt2, Bbc3, Bbln, Bean1, Bicra, Bola2, Btbd2, Cacna1h, Cacnb1,
Cadm4, Camk2n2, Camsap3, Capn11, Carmil2, Caskin1, Ccn2, Cdr1, Celf3, Cfhr1, Cic, Cilp2, Cldn3, Cmtm5, Cnih2, Col9a3, Cox6a1, Cplx1, Crlf2, Crtc1, Csf2ra, Ctxn1, Cux2, Cxcl14, Cyp4f15,
Cys1, Hrh2, Dlk2, Dtx1, Efna3, Ephb6, Eps8l1, Erbb3, Erdr1x, Fam163b, Fam171a2, Fam43b, Fbxw19, Fcho1, Fgfr4, Fkbp8, Fosb, Frs3, Galnt9, Gdf1, Gdf5, Git1, Gm10263, Gm10409, GM10478,
Gm13423, Gm15427, Gm2974, Gm3002, Gm3005, Gm3020, Gm3164, Gm3468, Gm3629, Gm4294, GM43796, Gm45234, Gm9794, Gm9843, Gnat1, Grid2ip, Grik5, Grm2, Grm3, H2ac19, Hapln2, Hcn2, Hcn3, Hr, Hydin,
Ier3, Igsf21, Immp2l, Impdh1, Inha, Isg20, Itpka, Jag2, Jakmip1, Jph3, Kcne2, Kcnip2, Kcnq5, Kcp, Kctd17, Kif26a, Klk8, Lims2, Lingo1, Lmtk3, Lrfn1, Lrfn5, Lrrc10b, Lrrc73, Lrrn2,
Madcam1, Marchf4, Mark4, Mast1, Meis3, Met, Mfrp, Mgst3, Mib2, Mif, Mkx, Mmp17, Mospd3, mt-Nd3, Mtss2, Nalf1, Nav2, Nherf2, Nlrp5-ps, Nnmt, Nova2, Npy, Npy1r, Nt5dc3, Nudt8,
P2rx5, Pabpc1l, Panx2, Pcsk2, Pcyt2, Peli3, Pgap4, Pianp, Pik3cd, Pip5k1c, Pitpnm2, Plac9, Plppr2, Pou3f1, Ppp1r1b, Ppp1r9b, Prkcg, Prrt4, Prss12, Pth1r, Ptp4a3, Ptpn23, Ptprt, Rab3a, Rabac1,
Rac3, Rapgefl1, Rasl10b, Rgma, Rgs9, Rhbdl1, Rimbp2, Ripk4, Rnf208, RP24-156K15.2, Rpl38, Rpp25, Rps12-ps3, Rps13-ps2, Rps2-ps10, Rps27rt, Rps28, Rtbdn, Rtn4r, Rusc2, Rxfp1, Satb2, Selenom, Sema6b, Sema7a,
Septin5, Sh2b2, Sh3glb2, Shank1, Shisa9, Slc29a4, Slc39a3, Slc6a15, Smyd1, Sostdc1, Sox12, Sparcl1, Spire2, Sppl2b, Spry4, Sptbn4, Stum, Sybu, Syce1l, Tdrd1, Tesk1, Thra, Thy1, Tm7sf2, Tmem108,
Tmem132a, Tmem150a, Tmem259, Trmt9b, Tsnaxip1, Ttr, Tubb3, Tubb4a, Txk, Ubald1, Ube2ql1, Ubxn11, Usp43, Vegfb, Vmn1r90, Vstm2b, Wbp2, Wfdc1, Xlr3a, Xlr3b, Zfp385a, Zfp575, Zfp580, Zfpl1, Zmiz2

Down-regulated or lower (250):
3110070M22Rik, 4930579G24Rik, Abhd12b, Adamts19, Adamts5, Adgrv1, Ak2, Ankle1, Arhgap17, Arid4b, Atxn7, Avp, Bard1, Bclaf1, Birc5, Btbd18, Btbd19, Btg1, Btg2, Btg3, Bub1b, Cachd1, Capza1-ps1, Ccna2, Cd109,
Cd247, Cdca5, Cdh1, Cenpa, Cenpk, Cenpq, Chd7, Chek2, Cip2a, Clic1, Cntrl, Col4a5, CR974586.6, Scp2, Ctnna1, Cyp19a1, D3Ertd751e, Dach1, Dct, Ddit4l, Depdc1a, Dera, Dipk2a, Dmrta1, Dscc1,
Dsn1, Dusp16, Eaf1, Ebf1, Ebf2, Ednrb, Eif3j2, Emp1, Entpd1, Eomes, Epha4, Eps15, Etaa1, Eya1, F8, Fam120a, Fanca, Fancd2, Fezf1, Fgfr2, Fgfr3, Fign, Fignl1, Fubp3, Fundc1,
Gch1, Gdpd2, Gem, Gins1, Gja1, Gli3, Glod4, Gm10563, Gm12033, Gm13394, Gm14584, Gm15071, Gm15501, Gm18537, Gm19680, GM20425, Gm26992, Gm28455, Gm28557, Gm28661, Golim4, Golph3, Gpr156, Gprc5b, Gpsm2,
Greb1, Grsf1, Gsdmcl2, Gstcd, H2-T24, H2az2, Hadh, Hells, Hes1, Hmgb2, Hs2st1, Hspb8, Hyal1, Id4, Idi1, Ifitm7, Ift74, Ipp, Itprid2, Jag1, Jam3, Knstrn, Lbhd1, Lef1, Lhx9,
Lig1, Limd1, Lrp4, Lrrc17, Lrrc58, Lrrcc1, Ltbp1, Mab21l2, Magi1, Mapk1ip1l, Mcam, Mcm3, Megf10, Mfap4, Mid1, Mis18bp1, Mnd1, Mospd1, Msl3, Msn, Mtbp, Myb, Mybl1, Myt1, Nanp,
Ncapg2, Nedd9, Nek11, Neurod1, Neurog2, Notch2, Notch4, Nova1, Nr2f1, Nr2f2, Nrarp, Nuf2, Oip5, Olig3, Otp, Palb2, Palld, Pawr, Pax6, Pcbd2, Pcdhac1, Pcolce2, Pdlim1, Pdpn, Peg12,
Pir, Plagl1, Plce1, Plin3, Plscr1, Rpa2, Ppp4r1l-ps, Prom1, Prox1, Prr11, Psat1, Qki, Racgap1, Rad51ap1, Rad54b, Rbm20, Rcn1, Rfwd3, Rgs13, Rnf20, Sft2d2, Shh, Shmt1, Sim1, Ska1,
Slbp, Slc11a1, Slc15a2, Slc1a5, Slc25a5, Slc28a3, Slc35a3, Slit2, Smc4, Snx33, Snx5, Sox2, Spart, Specc1, Srek1ip1, Sstr3, Stard6, Svil, Swap70, Tacc1, Tacc3, Tcf7l2, Tent5a, Tex9, Tfap2c,
Ticrr, Tipin, Tmem132c, Tmem144, Tmem255a, Tnfrsf19, Tox3, Trip13, Trmt5, Tspan15, Ttyh1, Ugt8a, Usp1, Utrn, Vcam1, Vim, Wnt8b, Xpo4, Yap1, Zfp1003, Zfp105, Zfp217, Zfp791, Zfp830, Zfp91

Study: GSE135438
